Set: Genes Down-Regulated In HD Markers In Differentiated Human GABAergic Neurons GSE77558
Species: Mus musculus
Database: Enrichr library HDSigDB Mouse 2021
Study: GSE77558
Set type: gene signatures collected for Huntington's disease research
Resource: https://www.hdinhd.org/

Genes (66):
- Grin3b (glutamate receptor, ionotropic, NMDA3B)
- Smn1 (survival motor neuron 1)
- Foxp2 (forkhead box P2)
- Prdm8 (PR domain containing 8)
- Dmrt3 (doublesex and mab-3 related transcription factor 3)
- Tubb4a (tubulin, beta 4A class IVA)
- Sipa1l2 (signal-induced proliferation-associated 1 like 2)
- Snhg7 (small nucleolar RNA host gene 7)
- Col18a1 (collagen, type XVIII, alpha 1)
- Pgrmc1 (progesterone receptor membrane component 1)
- Prr5 (proline rich 5 (renal))
- Plekha6 (pleckstrin homology domain containing A6)
- Add3 (adducin 3)
- Ptprf (protein tyrosine phosphatase receptor type F)
- Lgi2 (leucine-rich repeat LGI family, member 2)
- Pcsk5 (proprotein convertase subtilisin/kexin type 5)
- Ptn (pleiotrophin)
- Fgf14 (fibroblast growth factor 14)
- Radil (Ras association and DIL domains)
- Papss2 (3'-phosphoadenosine 5'-phosphosulfate synthase 2)
- Ndnf (neuron-derived neurotrophic factor)
- Plppr3 (phospholipid phosphatase related 3)
- Galnt12 (polypeptide N-acetylgalactosaminyltransferase 12)
- Necab2 (N-terminal EF-hand calcium binding protein 2)
- Sema6b (sema domain, transmembrane domain (TM), and cytoplasmic domain, (semaphorin) 6B)
- Adcyap1 (adenylate cyclase activating polypeptide 1)
- Nr2f2 (nuclear receptor subfamily 2, group F, member 2)
- Nucks1 (nuclear casein kinase and cyclin-dependent kinase substrate 1)
- Wdr86 (WD repeat domain 86)
- Pax6 (paired box 6)
- Slc16a10 (solute carrier family 16 (monocarboxylic acid transporters), member 10)
- Nr2f1 (nuclear receptor subfamily 2, group F, member 1)
- Cmtm8 (CKLF-like MARVEL transmembrane domain containing 8)
- Eomes (eomesodermin)
- Nlrp2 (NLR family, pyrin domain containing 2)
- Lama1 (laminin, alpha 1)
- Cdc42ep5 (CDC42 effector protein 5)
- Fam167a (family with sequence similarity 167, member A)
- Ptprd (protein tyrosine phosphatase receptor type D)
- Rgmb (repulsive guidance molecule family member B)
- Fzd7 (frizzled class receptor 7)
- Cntnap2 (contactin associated protein-like 2)
- Slf1 (SMC5-SMC6 complex localization factor 1)
- Kcnq2 (potassium voltage-gated channel, subfamily Q, member 2)
- Zfhx4 (zinc finger homeodomain 4)
- Syt7 (synaptotagmin VII)
- Tnni3 (troponin I, cardiac 3)
- Fkbp1a (FK506 binding protein 1a)
- Slc17a6 (solute carrier family 17 (sodium-dependent inorganic phosphate cotransporter), member 6)
- Tubb4b (tubulin, beta 4B class IVB)
- Nrn1 (neuritin 1)
- Zic2 (zinc finger protein of the cerebellum 2)
- Ppp1r1a (protein phosphatase 1, regulatory inhibitor subunit 1A)
- Tmem132d (transmembrane protein 132D)
- Pou5f1 (POU domain, class 5, transcription factor 1)
- Tmtc4 (transmembrane and tetratricopeptide repeat containing 4)
- Nefm (neurofilament, medium polypeptide)
- Kit (Kit proto-oncogene receptor tyrosine kinase)
- Gpr37 (G protein-coupled receptor 37)
- Rspo3 (R-spondin 3)
- Irs1 (insulin receptor substrate 1)
- Zscan5b (zinc finger and SCAN domain containing 5B)
- Cd83 (CD83 antigen)
- Dnlz (DNL-type zinc finger)
- Clybl (citrate lyase beta like)
- Ablim1 (actin-binding LIM protein 1)
